# NFYA (DataSet_01_355)

Organism: Homo sapiens
Source: KnockTF
Method: differential expression after knockdown or knockout of a transcription factor or cofactor; direction is not given

Most changed genes, in the source's order (500):
SERPINB4 NECAB2 PPP1R14C CPA2 ANKRD45 MIR7-3HG KLF17 MYF5 NPTX2 CYSLTR2 FSTL5 DKKL1 BAAT ANKRD19P OR2W3 LOC154761 SLC22A2 NALCN JSRP1 IL23R PLEKHG1 TMEM154 ADAMTS15 CPB1 ZSCAN4
C12orf42 PRG4 PLPP7 GNG3 ONECUT1 GAL3ST1 PCSK9 SPRR2D SERPINB3 TSPAN32 MORN5 COL4A6 OR51B5 PLK5 PIK3AP1 PKNOX2 KRTAP3-3 VCAM1 RPTN LOC92973 SASH3 KCNJ15 ADCY10 MAJIN RNASE11
LY6H TUBA1B STK32B ZNF683 ATF7IP2 ADAMTS4 ZNF354C RPL11 RPS4X VNN3P OLIG2 C7orf57 LOC100134229 GPR183 CRYBA4 SBSPON GPR21 GIMAP1 CDKN2B RPLP0P2 RPS11 RPL27 RPL19 MTTP ST6GALNAC3
APOC2 ANAPC11 ZBED2 HFM1 MT1A ANKFN1 RPL41 NYAP1 XAGE1B GALNT15 ATP2C2 MT1H CACHD1 SCD ZKSCAN8 MT1X GABRA4 RPS17 RPS27 NTSR2 LGALS1 NPTX1 BDKRB1 OLAH INSIG1
NDUFS5 RPS20 RPS24 PSG3 SLITRK6 HCN2 RPLP2 BCL6B FOLH1 RPS6 MIF NME2 CYP3A4 HCG4 CCDC62 UQCRQ NKPD1 CAPN2 EIF1 GPX1 S100A4 HDHD5-AS1 S100A6 PAX1 RPS16
PSAT1 RPS18 STMN1 ZNF280A PDGFB COX8A LCT GAPT RPS15 BRINP3 SSTR4 RPLP1 RPS29 ZBTB12 HMGN2P46 RPS21 PTTG1 UBB SLC35E4 ATP5MK FKBP10 RPL38 TK1 CUTA RPL32
COL21A1 PHGDH S1PR3 TREML2 MC3R HOXC5 SACK1C CTH NNMT CHST6 LOC55908 SH2D4B LHX4 HOXA5 LDHB RPL39 CALM2 ZNF114 MT1B MUC16 GATM SLC16A3 COX7A2 RPL35A RFPL3S
FOS C1orf105 SLC25A3 CA3 FCER1A TBC1D29P HLA-C NPC2 ADGRF1 SRP14 UBC GRN CLDN5 CDH5 GSG1 RPS19 SIX6 POU3F2 RPS8 LOC643650 MMP7 MRPL14 PREX2 TRIB3 TBCA
ADA2 CXADRP2 RPLP0 ADAM6 CHI3L2 RPL10A LGSN RPL26 FLRT3 CMA1 EFR3B RPS23 ABCA1 GPC6 KIAA1614 ST6GALNAC1 KRTAP1-3 MYL1 CYP3A7 TEK MTCH1 IL26 GDF15 IL20RB B3GALT5
TPD52L3 BMP4 KRT74 RPS28 MT2A MYL6 KLK1 CBFA2T3 PSMB1 SIGLEC9 PSME2 SLC7A2 MAOB AGT COX7C GNRHR FOXD1 PSG4 AOAH LRRC38 VIM RPL8 ZNF454 GPR35 TCL1A
OR6A2 TRARG1 OPRK1 CXCL17 PEG3 QSOX1 TDRG1 OAZ1 MT1L NPAS4 NR2E1 LOC100128239 C16orf82 CCT4 AS3MT EDN2 PGLYRP1 ZNF80 APOL5 RPS13 TSPAN7 SLCO4C1 CD63 ACADL LRRC4
LRRC71 OR7A17 PSG6 KRT19 MGC14436 DDIT4 MSMO1 RPL37A DISP3 MKX PPP1R36 NLRC4 H4C3 FBXL22 IL5RA ATF3 RELN KLHL13 HIPK3 GPM6A CFAP52 RNF175 CCL20 GRK1 WFIKKN2
POTEG RARRES2 RPL13A IRF8 AQP10 LGALS2 STARD4 SHISA2 KCNH1 PSG1 RAX ADGRE2 LINC03040 GSTP1 RPL30 PRKAG1 LPIN1 GNPDA1 TMED9 SPATA3 ACACB JPT1 TXN TULP1 AQP11
CNDP1 TNFRSF1B LRRC19 DHRS3 ANKK1 FEV MAGI2 HINT1 RPL36 KRT34 GGT6 SLC12A5 BRI3 TIMM13 C1QA NDUFB2 BAIAP2L2 GPR52 PPIA CFAP157 CRTAM FBL NGFR ADM2 FERD3L
PRDX1 LOC401052 PCDH20 TFDP3 TMTC1 NIBAN2 TBX15 B3GAT1 WFDC21P LINC01011 RTL5 DNM1P35 SPIN4 DPF1 HPD ARL11 ZBTB6 NPY6RP DNAJC5G ZNF382 GLS2 EDA2R PHYHIP ALPK3 GNAL
HSPE1 ARPC3 RPS10 ARC FADS2 FADS1 BEST1 NPPA GUCY2F MIR1915HG TNFSF10 SERPINA3 ARRB1 RAB30 EFS LIPG CFAP96 POU4F2 HSPA8 SERPINE3 FN3K CAVIN1 CCDC116 RPP38-DT HCG9
FAM47E UCA1 CAMK2A SPAG17 NUDT7 EIF3H SEZ6L ZDHHC19 CRIP3 RPL23A ZNF365 RPS25 DEFB103A CPLX2 CLEC12B C1S TFEC DACT2 CSTB LRGUK S100A10 RPL12 TRPM2 ARMC2 CFAP43
NPSR1 FADS6 CNKSR1 PCBP3 SLFN5 SAMSN1 RGS4 P2RX1 DHCR7 GBA2 KCNJ2-AS1 MAPRE3 PPM1L CLDN22 PSMB4 B3GNT7 RPP25 BEX3 XRCC6 ADAM18 PCK2 SERPINB1 PFKFB1 ZNF582 SCUBE1
TNIP2 CSTA ACE TSGA10IP CIMIP6 PYGO1 SIT1 GABRR2 C4orf36 SLC25A41 HCN4 LOC100128164 MPP4 ARL4C TREM1 BLK RAB15 RPL17 CMAHP SLC7A11 MSR1 EPAS1 EDN1 SRARP MAP1A
RDH12 CYB5D1 CLDN1 PUS10 SEPTIN4 PACSIN3 KCNJ16 LOC348761 GLIS3-AS1 CCK LINC00588 H2AZ1 ITGB8 CTNNAL1 BIRC7 IRF6 LOC254559 BCAM SULT1C2 FLNC HMGN2 TSR2 ACTL8 LOC642006 IL11
